Experiment: ESR1 KD HUMAN GSE37820 CREEDSID GENE 2326 UP
Species: Homo sapiens
Database: ChEA3 benchmark signatures
Content: genes that go up after a single transcription factor is knocked out, knocked down or overexpressed (GEO study)

Genes (228):
A2M-AS1 ABHD13 ACLY ACSS3 AGBL2 AHR AHRR AKAP5 AKIRIN1 ALDH1A3 AMBN ANLN ANP32E APOBEC3B ARL6IP1 ARL6IP6 ASPM ASS1 B3GALT4 BAMBI BEX4 CCDC68 CCNA2 CCNB1 CCNG2
CDA CDC25C CDK6 CDKN3 CENPA CENPE CENPK CENPW CEP19 CERT1 CFL2 CHMP4B CHMP4C CHRNB1 CLIC3 CLIC4 CLSTN2 CLTRN CMTR2 CRYBA4 CTDSPL2 CTSV CYP1A1 DBP DDIT4
DENND1B DLGAP5 DNMT3B EDARADD EFR3A EHHADH ELOVL4 EMILIN3 ENC1 ENO1-AS1 ENPP4 EPHA4 EPN3 ERO1B ETFDH FAM110C FBXO7 FKBP1B FOXA1 FSIP2 GAS2L3 GCH1 GGH GLDN GNAI1
GNG13 GNL3L GPER1 GPX3 GRAMD2B GSTM4 H1-0 H2AC6 H2AC7 H2BC17 H2BC8 H3C10 H3C2 H3C3 H3C6 HEXIM2 HIPK3 HMGB3 HMMR HOMER1 HOXC-AS3 HSD17B11 HSH2D HSPA2 HSPB1
ID1 ID2 ID2B ID3 IDH1-AS1 IGSF5 IL1R1 INSIG1 IPMK KBTBD6 KCTD20 KIF14 KIF20A KIF23 KIF3A KLHL15 KLHL28 KNSTRN LACTB LBR LGALS1 LGALS8 LINC00852 LINC00963 LINC01003
LRGUK LYN LYSMD3 MAPK6 MFHAS1 MIGA1 MIS18A N4BP3 NAP1L2 NEK2 NEK7 NEURL1B NIPSNAP2 NMU NPNT NR1D2 NRK NUDT1 NUSAP1 NYNRIN OGFRL1 OLMALINC PAN3-AS1 PCDH7 PCTP
PDE6D PDP1 PDP2 PIP4P2 PITX2 PLEKHA1 PLEKHF2 PLK1 PLTP PNRC1 PRKCH PRR11 PSCA PSRC1 PTGR2 PTTG1 PTTG3P RAB26 RAB27B RAB5C RAB9A RFC5 RGS17 RNFT2 RPRM
RRAGC RUNDC3B SACK1D SAT2 SAXO4 SCT SEPTIN10 SHISA2 SLC11A2 SLC16A7 SLC17A5 SLC2A10 SLITRK6 SMAD5 SMIM14 SNX16 SPA17 SPATA17 SPRY1 ST8SIA4 STK3 STRADB SYDE2 TCF7L2 TCN1
TENT5B TESK2 TIPE1 TMEM63C TMEM65 TMEM87B TP53INP1 TRGC2 TRIL TROAP TVP23B UAP1L1 UBE2A UBQLN2 UHMK1 UMAD1 VAT1L WASF1 WASHC3 WDSUB1 YBX2 ZNF281 ZNF292 ZNF296 ZNF630
ZNF680 ZNF708 ZNF750
